Experiment: JUND SIRNA PC3 HUMAN GSE53470 RNASEQ UP
Species: Homo sapiens
Database: ChEA3 benchmark signatures
Content: genes that go up after a single transcription factor is knocked out, knocked down or overexpressed (GEO study)

Genes (361):
GANAB, SEPTIN6, SSR1, CD46, LAMP1, RPS28, COL6A2, HMGA2, SLC35B2, NME2, HMGB3, PLAU, CDCP1, CALR, UQCRB, HMGN2, FKBP8, HSPB1, UBB, KIRREL1, MET, SDC1, CCN1, RPS4X, FAU,
SLC25A6, KCNMA1, PPP2R1A, RSL24D1, MAP4K4, FRMD6, FSTL1, PRDX1, CTNNB1, RPL18A, EMC10, SSR2, HSPA5, RPS3, ASPH, GALNT2, HSP90B1, DNAJC8, SSR3, RPL12, RPL37A, CHD3, AP2B1, TMEM106C, SDF4,
SLC25A3, EFTUD2, BMAL2, CSDE1, COL4A1, FNDC3B, SCUBE3, CHCHD2, PDIA6, EIF4B, ATP2B1, RPL4, BANF1, RER1, HARS1, PLPP3, EGFR, TMED10, RPS27A, UBE2Z, EIF5A, SULF2, MARCKSL1, GAPDH, TUBB2A,
ERO1A, TRIM44, RACK1, TAF15, SEMA3F, EXOC7, SOX4, ITGB1P1, ANKRD52, EEF1A1, PMEPA1, SCRIB, PSMB4, ANPEP, ATP6AP1, RPS9, SLC44A2, RPS18, PTK7, PPIB, STT3A, SRRM2, RPS14, RPS6, RPLP1,
PRMT1, COL6A3, SND1, RPL15, MSMP, CD44, NR2F1, PKM, ACTG1, HMGA1, TMBIM6, TNFRSF10B, FLNC, IER2, PEG10, HYOU1, BCAP31, PRKAR1A, COX6A1, NCSTN, MIB1, LDOC1, CALM3, HNRNPA1, PCNX3,
VPS26C, RPS25, ITGB4, RPS10, RPL41, TFRC, NOMO1, TGFBR2, PRPF8, PPIA, RPS20, PPIF, SNRPB, TNC, RPS8, EIF3L, EEF2, RPS24, MGST1, HSPG2, MMP13, RPL28, RPL38, RPL36, RPL8,
TAGLN2, MTRNR2L12, DUSP5, TUBA1B, FBN2, CCT3, SUMF2, PTPRS, SPARC, LTBP1, PTMA, RPL32, PSMD2, RPL27A, LY6E, RPL7A, NPM1, MAGED1, RPL22, YWHAE, HIPK2, RDH10, RPS5, PLD3, RPS17,
GPX1, COL4A2, ALDH1A3, GJB2, SEMA7A, ANXA6, RPS27, RPL31, TMSB4X, RPL6, ERH, COLGALT1, RPL35A, EXT1, INTS1, MTRNR2L6, RPL30, CCNL2, CFL1, DESI2, RPS2, TGM2, PDIA4, MT-ND3, RPS16,
AP2M1, ASF1B, DSEL, BCL7A, PTOV1, LMAN2, RPS15, RPL5, ACTB, DKK1, EIF4A1, APLP2, RPL21, EIF3F, MT-ATP6, EIF4A2, CLNS1A, RPS21, SELENON, HNRNPL, ADGRF1, LAPTM4B, PNPLA6, AKAP12, TECR,
COL3A1, CALM2, CCT7, RPL13A, P4HB, MMP14, VCL, ILF2, NRP1, COL1A1, HNRNPU, PDIA3, MACROH2A1, FZD8, EEF1G, MAN2B1, CBX5, RPSA, IFI6, DDOST, FADS2, SMARCA4, MT-CO2, RPL3, RPS11,
PHLDA1, AGRN, ENO1, PIGT, CAPNS1, CANX, ATP1A1, ZNF503, YME1L1, TRIM28, ITPRID2, GRB2, RPL7, JPT1, COX6C, LGALS1, ATP9A, AKT2, NDUFA1, LPCAT1, CTTN, DYNC1H1, SERF2, RPS23, NONO,
RPL26, TSC22D1, GAA, RPL23A, MT-ND2, MUC5B, OS9, SERPINB7, COX7C, ZSWIM8, SUMO3, RPLP2, COPE, RAB1B, RPL29, PLEKHB2, MAT2A, SERPINE1, COL6A1, HAS2, IGFBP5, RPLP0, TMSB10, SBF1, RPS26,
SNRNP200, PHB1, S100A9, HSPA8, GNS, DDX17, PDLIM1, ERGIC3, EIF3C, CPSF1, EIF3I, AHCY, COL18A1, PXDN, YBX1, SLC4A7, RPL39, STMN1, IGF2R, SLC35F2, CRIM1, SMG5, MDK, COPZ1, CYC1,
MTRNR2L8, EEF1D, MYO10, STK25, RELN, PCBP2, RPL19, RPN2, IGFBP3, ATP5MG, THBS1, RAN, ITGB1, PLCG1, CYP1B1, B3GALNT1, GNAS, GRINA, RPS19, TMEM9, RGPD1, NT5DC2, TNS3, RPL37, LAMC2,
CAP1, JUN, FJX1, RPS29, TPT1, TNFRSF21, H3-3B, HTRA1, ADAM19, SEC24C, ADIPOR1
